# SA-1456859

Organism: Homo sapiens
Source: Harmonizome dataset LINCS L1000 CMAP Chemical Perturbation Consensus Signatures
Set type: small molecule perturbation
Association: gene-small molecule associations by differential expression of gene following small molecule perturbation
Measurement: gene expression by L1000 assay

Increased expression (1):
RPS4Y1
